# LG-100268

Organism: Homo sapiens
Source: Enrichr library LINCS L1000 Chem Pert Consensus Sigs
Set type: genes differentially expressed after treatment with a drug or compound
Resource: https://maayanlab.cloud/sigcom-lincs/#/Download

Up-regulated or higher (245):
CASP2 EIF1B IARS2 FIS1 HIGD1A RBM15B NGDN DUSP7 PTRH2 SLC35G2 CHAC1 PLOD2 NTS PEG10 RTRAF CD3G CHGB UBE3B IL1B CHI3L1 HAS2 GTF2A2 MGAT2 CD19 PAX5
DTL LEF1 PLEK RRM2 ISOC1 REG1A TSPAN13 PDCD10 THOC7 CD79A POP7 PDIA4 HMGA2 KIN BOLA1 IFI16 FKBP11 CTSZ AIM2 HSPA14 ITGAE CD44 UPP1 CAPRIN2 LUC7L3
BANK1 PTPRCAP TNC HACD1 RPL36AL PFKP EIF2S3 IFRD2 TMEM185B PRIM1 BLNK PNMA1 AURKB SSR1 SPCS1 IDH3A PSMC2 AKR1B10 CA2 CD164 E2F2 ASNS ACTR10 ALDH5A1 METTL5
SLC2A1 SI RBM34 BCCIP MAGEA12 EGR1 CTSV ZBED2 COMMD3 EIF5A EREG TMEM158 PFDN2 CCL8 PHLDA1 ACAA2 CDKN3 AP3M2 USP7 LY96 SCG2 RFC4 FUT8 CDCA4 MMP2
SLC14A1 NDUFA5 PCK2 WASHC4 TFB2M GTPBP4 DSE CXCL13 FAS MMP12 SF3B4 MOAP1 GSTO1 MLLT11 PCCB NPY CSRP2 CDKN1A EMC2 TRIB3 HMG20B PNOC HOXB6 CCL4 MYRF
MANF MTERF3 RAD51C SELENOT IL13RA2 GLIPR1 IQGAP2 ATP6V1D TGFBI ECI2 TRIM36 XK HK2 EVI2A CDH17 MICAL2 TDO2 PRKCB MAN1A1 SCG5 SH3GL3 POU2AF1 SST PDZRN3 PITRM1
FCMR ROBO1 C1QB YME1L1 CD209 UFM1 TWF1 SLC39A14 CDK5RAP3 MRPL15 CDC123 CYCS ATP8A1 PLXNC1 CCNE1 CD1C CPS1 PAFAH1B1 PRPF18 SLC16A1 LSP1 WNT5A TPBG SLBP GZMA
PSMC6 BMP2 GPR37 TPD52 SLC7A7 MAGEA6 CALB1 CCL18 FOXD1 BAG2 ADAMDEC1 TASOR TIMM9 CREB3L2 MRPS12 NUTF2 NR3C1 TCL1A LIF BMI1 PSMD10 EGR2 ALDH7A1 HLA-DQA1 HLTF
SUCLA2 MCM10 RPF1 FOXF1 DDR2 GCH1 ARMC1 MAGEA3 KRT20 SSX1 HHEX ARAP2 SERINC5 DUSP6 CLDN15 TGFB1 P2RX5 SLC7A5 G0S2 GATA6 CKS1B HDGFL3 TMEM70 BTBD3 FOSL1
SLC7A8 ID3 ADA NDUFAF4 CCNB1 EGR3 CD52 TARDBP CCND2 RPP38 GLS ABCB1 AMIGO2 NECTIN3 STAM IRF4 GREM1 SLF2 REG3A DAD1

Down-regulated or lower (248):
RELN, MAST4, LRP4, RHOB, CRIP1, TRIM29, SORBS2, CLEC3B, OLFM4, SWAP70, SFXN3, SERPINB1, BTG1, SCGB1D2, CXCL8, NADK, CD200, SULT1A1, EPS8, PHB2, CYP51A1, ANXA4, S100A4, DNAJA3, APOBEC3B,
CFD, NR2F2, VAMP8, CTBP2, LSM5, TIMP3, SIK1, RAB11FIP1, DDAH1, EMP2, ZNF264, ADIRF, FGFR3, RASSF4, FAM107A, FCER1G, LMO2, IGF1, PTGS2, GANAB, PLAAT4, PLAC8, CFB, GNB1, MSLN,
BPIFA1, S100A2, MID1, AZGP1, SERPINA1, ISLR, HS2ST1, KLHL24, SLC34A2, EXPH5, NOTCH2NLA, KCNJ15, TOB2, EEF1D, SLPI, NEDD9, MGLL, SFTPD, MBNL2, TNFSF10, SERPINF1, PIK3C2B, ALDH1A1, SLC15A2, TSC22D3,
IRS2, G3BP1, KRT7, AACS, DLK1, MT1M, MX2, SYBU, NCALD, PPL, PLIN2, CYP4B1, INSR, PIGB, FAR2, DEFB1, ANKRD10, KRT23, FASN, SERPINA3, CTSH, DHCR24, LAPTM4B, DGKZ, EPHX1,
TPPP3, PRG2, OGDH, FADS2, MUC1, SCGB2A2, LPAR6, LIMCH1, CD93, SCNN1A, LCN2, CDC42EP4, AQP1, TFPI, JUND, GABRP, ZBTB20, SYNE2, MMP7, CST3, RAD23B, ALOX5AP, PAPSS2, KLF6, ZBTB16,
EEF2, TCN1, C1RL, CRIP2, FMO2, SCGB1A1, NDRG2, METRN, SEMA4C, INSIG1, KLF2, WFDC2, C3, AKR1C1, SLCO4C1, BBOX1, SLC25A6, PDGFD, CYP1A1, TLE1, TRAPPC3, ADD3, NSDHL, CRYAB, MPZL2,
STS, MTUS1, DNAJC7, RPS5, PALMD, PRPF4, FOXO3, TJP2, C4BPA, ADRB2, CHP1, HIP1, KAZN, FOXJ3, LTF, AXL, TUBA1A, PPP1R15A, KLF4, CRK, CADPS2, GLUL, TACSTD2, LY75, CSTA,
PTGES, ACAT2, MGP, GREB1, APOD, RXYLT1, FCGBP, COL9A3, NOP53, ASRGL1, CES1, MUC4, G6PD, MSMB, EIF4B, ZBTB18, TM7SF3, EFNA1, KRT15, OLFML2A, AKR1C2, GTPBP8, EHF, CFH, MARCKSL1,
PRTN3, KRT5, RNASE2, RGCC, SCGB2A1, MSRB1, SFTPC, FAM171A1, OBSL1, S100A9, RNASE3, ZNF189, PNRC1, ACOT9, ALDH4A1, TNIP1, LYZ, EIF3L, GAREM1, AZU1, CRYM, WDR13, GNAQ, PRR15L, MS4A3,
ZW10, INAVA, RNASE1, CAPN1, PROM1, EHD2, U2AF1, CD14, ELF3, COPS7A, NFIB, EYA2, ECHDC2, BIRC3, CD74, AQP3, ELANE, FAM13A, FADS1, TSPO, PLAAT3, SFTPB, TMT1A
